Rnaseq Regulated Gde2 Neuronal GSE74345 1
Homo sapiens, Enrichr library RNAseq Automatic GEO Signatures Human

Study: GSE74345
Set type: genes differentially expressed between conditions of a GEO RNA-seq study

Up-regulated or higher (250):
ABI3BP, ACP5, ADAM12, ADAMTS6, ADAMTSL1, AKR1C1, ALCAM, AMOTL1, ANAPC5, ANGPTL2, ANK3, ANKH, ANKRD28, ANPEP, APBA1, APCDD1L, ARHGAP18, ARHGAP22, ARHGAP24, ARHGAP29, ARHGDIA, ARHGDIB, ARHGEF17, ARL6IP4, ARSJ,
ATP2B1, ATP8B2, AXL, B3GNT9, BGN, BOD1L1, BPGM, C12orf75, CACNA1C, CALR, CALU, CAPN5, CARM1, CAST, CCN2, CCND1, CD44, CD59, CDC42EP3, CDH11, CDK14, CEMIP2, CHST2, CLIP1, CLIP2,
CLOCK, COL13A1, COL1A1, COL6A1, COL6A2, COL6A3, COL8A1, CPED1, CREB3L2, CTC-432M15.3, CTSC, CXCL12, DAB2, DBNL, DCBLD2, DDAH1, DKK3, DNM2, DNMT1, DPYSL2, E2F7, ECE1, ECSCR, EGFR, EHD2,
EHD3, ELFN1, EML1, EMP1, ENPP1, EPHB2, ERO1A, ERRFI1, ETV1, EVA1A, F2R, F2RL1, FAM114A1, FAM167A, FBN1, FBN2, FGFRL1, FHL1, FLOT1, FLT1, FMN1, FN1, FOXC2, FRMD4A, FST,
FYN, GALNT5, GFPT2, GGT5, GLTP, GPD2, GREM1, GRPR, HAS2, HEXIM1, HHIP, HMGA1, HMGA2, HPCAL1, HYCC1, IER2, IGSF10, ILF3, INHBA, ITGA10, ITGA11, ITGA3, ITGA5, ITGA6, ITGB5,
ITGBL1, ITPRID2, JADE2, JAG1, JUN, KCNMA1, KDELR2, KIAA1549L, KLF6, KNTC1, LAMA4, LAMB3, LDHA, LDLR, LMO7, LOXL1, LOXL3, LTBP1, MAD1L1, MAGEA9B, MAN2A1, MAP3K3, MAP3K5, MAP4, MAP4K4,
MGLL, MICAL2, MLEC, MLPH, MMP2, MTCH1, MYO10, MYO7B, NACAD, NACC1, NCEH1, NFIX, NIBAN2, NREP, NRP1, NT5E, NTM, PAG1, PCDHGC3, PDGFRA, PDGFRB, PGF, PHLDA1, PITRM1, PLCB1,
PLD3, PLXNA2, PODXL, POLD2, PPFIBP1, PRR16, PRRX1, PSMA2, PTPRC, PXDN, PYGB, RAB3B, RAC1, RAD23A, RASA1, RASGRP3, RAVER1, RGMB, RGS4, RPS6KA2, RRBP1, SACS, SCRN1, SDC2, SDC3,
SEMA7A, SERPINB7, SERPINH1, SH2B3, SHROOM2, SLC44A2, SLIT2, SNAI2, SPHK1, SPOCK1, SPRY4, ST6GAL2, STC1, STING1, SUN1, SYNE1, TACC1, TACC2, TBC1D4, TBX2, TEAD1, TGFBR1, THBS1, THSD4, THY1,
TIE1, TJP1, TLR4, TM4SF1, TMEM200A, TNC, TNFRSF12A, TPST2, TRIB2, TSPAN5, UACA, UBASH3B, UBE2E3, UGDH, VCAN, VEGFC, VEPH1, VIM, VPS13C, WDFY2, WIPF1, WNT5A, WNT5B, YIPF2, ZFP36L2

Down-regulated or lower (250):
ABCA3 ABCC1 ABLIM1 ACKR3 ADAM15 ADAM17 ADD2 ADGRG6 AFAP1L2 AGRN AKAP13 ALDH1A1 AMOTL2 ANP32E ANXA8L1 APRT ARL6IP1 ATP1B1 ATXN10 B4GALT1 BAIAP2L1 BASP1 BIRC3 BSCL2 C3
CAV2 CAVIN2 CBLB CBLN2 CCT3 CDK6 CEMIP CHCHD10 CLDN1 CLPTM1L CLU CNN2 COL18A1 COL21A1 COL3A1 COLEC12 CPA4 CPE CRABP2 CREG1 CRISPLD1 CSF1 CTAGE8 CTSD CTSH
CTXN1 CXCL1 DDX21 DGKG DIO2 DOCK11 EDIL3 EEIG1 EFEMP1 EFNA1 EGLN1 EIF2S3 EPHA3 EPRS1 EVC2 FBXO28 FBXO32 FGD6 FGF2 FGFR1 FIBIN FILIP1L FOXRED2 FTH1 FTL
G6PD GALNS GASK1B GBP1 GCLC GCLM GCSAML GDF15 GFRA1 GNAI1 GPC1 GPRC5A GPRC5B GPX4 GSR H3-3A HACD1 HEATR1 HHIPL2 HMOX1 HS6ST2 HSD17B10 IARS2 IGSF3 IL27RA
IL32 ISG20L2 ITGAV JMJD8 KCTD12 KIF26B KIRREL1 KLF5 KRT18 KRT8 LAMA3 LARS1 LBR LDHB LIMCH1 LPGAT1 LRP1B LTBP4 LUM LYN MAGEC1 MAP3K14 MARCKSL1 MAT1A MBNL2
MED14 MEST METRN MID1 MKNK2 MME MMP3 MPP7 MRPS21 MSC MT-ATP6 MT-CO2 MT-CO3 MTATP6P1 MYH9 MYO1B NCSTN NDST1 NDUFS2 NFKB2 NFKBIA NOLC1 NQO1 NRG1 NT5C2
NUP210 P3H2 PARP1 PBX1 PCDH10 PCDH7 PCDH9 PDCD11 PDGFD PERP PGRMC2 PIEZO1 PIR PKP2 PLEKHA7 PLK2 PLXNB2 POSTN PPME1 PPP1R15B PPP2R2C PRDX1 PRXL2A PSAP PTPRF
PTPRJ PYGL RAB3GAP2 RAMP1 RBBP7 RDH10 RDX REPIN1 RHOBTB3 RNF44 ROS1 RP11-295K3.1 RP11-468E2.1 RPS27 SCAMP3 SCARB1 SDC4 SEMA5A SEMA6B SH3BP5 SH3RF2 SHC1 SLC12A8 SLC16A2 SLC16A9
SLC2A1 SLC48A1 SLC6A8 SLC7A5 SLCO2A1 SLITRK5 SOD2 SORCS2 SPCS3 SPP1 SQSTM1 SRXN1 STAT3 STAU2 SYNPO SYNPO2 TBC1D5 TENM2 TENM3 TGFB2 TGFBI TKT TLE4 TMTC2 TNFAIP2
TNFRSF21 TNFRSF9 TNS3 TP53BP2 TP63 TPD52 TPM2 TRAF4 TRPC4 TSNAX TXLNG TXNRD1 UBE2H UCK2 UNC5C UNKL USP9X VANGL2 VGLL3 VGLL4 WDR26 YBX3 ZFP36L1 ZNF503 ZNF804A
